Top 20 Fetal Replicating Neuronal Progenitor-Enriched Genes PMID26060301
Homo sapiens, Enrichr library HDSigDB Human 2021

Study: PMID:26060301
Set type: gene signatures collected for Huntington's disease research
Resource: https://www.hdinhd.org/

Genes (21):
ADRA2A BCL11A CD24 DCX DPYSL3 MEX3A MN1 NEUROD2 NEUROD6 NNAT NOTCH1 NREP SATB2 SLA SOX11 SOX4 SRGAP1 STMN2 TMSB10 TMSB15A TUBA1A
